# ZNF700

Organism: Homo sapiens
Source: CM4AI KOLF21J CRISPRi Gene Perturbation Atlas, Harmonizome

Up-regulated genes (222):
ABHD11, ABL1, ADAM21, ADAT3, ADH1C, AGBL4, AIRE, ALOX5AP, ANO8, APOA2, APOB, AQP1, ARRB1, ASCL5, AVPR1B, AZIN2, BRSK2, C10orf105, C21orf140, C8G, CARNS1, CATSPERZ, CCDC166, CCDC196, CCL5,
CCNI2, CCR6, CD300LF, CD59, CD8B, CDH10, CDIPT, CIMAP1B, CIMIP3, CLDN16, CLDN9, CLEC4D, CLIC3, CNTN6, CNTNAP4, COX7A2, COXFA4L3, CSAG2, CYBB, CYP1A1, CYS1, DAO, DDX21, DDX49, DHDH,
DLGAP5, DMBX1, DNAI7, DRD2, DSC1, DUSP16, DYNAP, EOMES, ERAP2, ERICH6B, EXOC1L, EXOC3L1, EXOC8, FAM187B, FAM3D, FAS, FBXL3, FBXL8, FBXO33, FFAR2, FGF6, FIGLA, GARIN6, GBP4, GDNF,
GIPC3, GJC2, GNAT2, GOLGA6A, GOLGA8H, GOT1L1, GSTA1, H3-5, HAVCR1, HS3ST6, HSD17B12, HSD17B13, IGFBP2, IGFL4, IL12A, ISX, ITPRIPL2, JRK, KCNF1, KCNJ5, KDM4D, KDM6A, KHNYN, KLF2, KRTAP5-9,
LCT, LDHAL6B, LGALS2, LILRA6, LLGL1, LMOD2, LMX1A, LOC124903317, LORICRIN, LRIG2, LRRC19, LY6G6D, MAGED4, MAS1, MCFD2, MEI1, MEIG1, MGAM, MMP19, MR1, MROH5, MRPL45, MT3, MUC17, MUC5B,
MUSK, MYH1, NAT16, NBPF6, NDP, NKPD1, NOMO2, NPPC, NRGN, NUPR1, NVL, ONECUT3, OPA1, OR14J1, OR3A1, OR51B5, OR52H1, OR5B3, P2RY10, PARVG, PAX8, PCDH12, PCDH9, PDE4A, PDYN,
PHF8, PLA1A, PLB1, PLEKHA2, PLGLB1, POMK, PPDPFL, PROZ, PSCA, QNG1, RBM24, RCHY1, RGL2, RNPEP, RORC, RPL9, RPS6, RSPH4A, SDAD1, SDHAF2, SDR16C5, SDSL, SEPTIN12, SERINC4, SFTA2,
SH2D1B, SH2D6, SKI, SLC22A24, SLC26A11, SLC26A4, SLC5A9, SLC7A4, SLITRK1, SLITRK6, SMIM43, SNX18, SNX31, SP1, SPATA31E1, SPEM1, SPINT2, SYCP1, TEX35, TEX48, TGFB3, TIGD4, TMEM109, TMEM203, TMEM71,
TOPAZ1, TPPP3, TRAF6, TRDN, TSNAXIP1, TSPAN1, TTC1, TYMS, UBE2K, UGT2A1, VMA12, VXN, WEE2, WFDC5, XRRA1, YEATS2, ZNF184, ZNF334, ZNF541, ZNF705D, ZP1, ZPBP
